Organism: Homo sapiens
Source: Harmonizome dataset CMAP Signatures of Differentially Expressed Genes for Small Molecules
Set type: small molecule perturbation
Association: gene-small molecule associations by differential expression of gene following small molecule perturbation
Measurement: gene expression by microarray

Increased expression (99):
ADRA1A, AFF1, AGTPBP1, APC, APP, ARHGAP26, ATP10A, CALCR, CAMK2A, CAMK2B, CAPN6, CCDC170, CCL11, CCR7, CD22, CEMP1, COL10A1, COMP, CSF1R, CYP4F8, DKK3, DSCAM, EBF2, EFHC2, ENPP2,
ESRRG, EYA3, FBXO40, FGF4, FLT4, FOXE1, FOXN2, GJA9, HBB, HLA-DOA, HOXD1, HOXD13, ITPR2, KCNE2, KCNN1, KLHL22, KRT37, L3MBTL1, LILRB3, LINC00652, LOC100287590, LSP1, MAPK8IP3, MEP1B, MYCL,
N4BP2L1, NALF2, NEB, NEIL1, NEUROD1, NTRK1, OTOF, PDE2A, PDIA2, PHF2, PHF3, PIGQ, PIK3IP1, PLA2G3, PPARD, PPP1R1A, PRB3, PRM2, RASSF4, RBMY2FP, RFPL3S, RNF208, RRN3P1, S100A1, SCIN,
SERPINB3, SIGLEC1, SLCO5A1, SPRED2, SPTBN1, STOML1, SVIL, TBR1, THNSL2, TNFSF11, TRAF3IP3, TRGV5, TRPC3, TSHR, TSR3, TTC12, TXNRD2, USP46, WDR55, WNT16, WNT3, ZBTB33, ZNF235, ZNF287

Decreased expression (96):
ABHD18, ADAMTS5, AKAP5, AMDHD2, AMH, ANP32A-IT1, AOC2, ARHGEF38, ARR3, ASTN1, BGLAP, BTF3P11, CCDC102B, CCDC186, CCNO, CCT6B, CCZ1, CD79B, CES1, CHRNA2, CLIC3, CNNM1, CNNM4, CNTFR, CUZD1,
DAGLA, DNAH17, ECM2, EPN1, FAM184A, FGF6, GINS4, GIT1, GNA14, GUSBP3, HSPB6, ICOS, IFT54, IL12A, IL18R1, IL36RN, INO80D, KANSL1L, KCNN4, KCNS1, KLHL25, LILRA4, LRFN4, LRP2, LRRC2,
LRRC37A3, LY6G6C, MBTD1, MMP9, NEUROD4, NNAT, NOD1, NOL4, NPFFR1, OXCT2, PAIP2B, PAK3, PCDHGA10, PLAC8, PLEKHB1, PRRG4, RBFOX1, RFPL3, RNF126P1, SCN1B, SCUBE3, SELL, SH2D2A, SIRAL2, SLC12A9,
SNRPN, TAS2R10, THSD4, TM4SF5, TNFRSF14, TSNAXIP1, VN1R1, VPS50, WDR62, WDR91, WFDC2, ZBTB22, ZC3H12A, ZMAT4, ZNF141, ZNF205, ZNF280A, ZNF549, ZNF652, ZNF76, ZNF768

Gene set: tenoxicam-4102
